# Nilotinib

Organism: Homo sapiens
Source: Harmonizome dataset DeepCoverMOA Drug Mechanisms of Action
Set type: drug perturbation
Association: gene-small molecule associations by differential expression of gene following small molecule perturbation
Measurement: protein expression by mass spectrometry

High expression (100):
- CNTRL (centriolin)
- GSTA1 (glutathione S-transferase alpha 1)
- ANKRD2 (ankyrin repeat domain 2)
- NF1 (neurofibromin 1)
- PER2 (period circadian regulator 2)
- IFIT1 (interferon induced protein with tetratricopeptide repeats 1)
- KLK6 (kallikrein related peptidase 6)
- OSGIN1 (oxidative stress induced growth inhibitor 1)
- PRSS23 (serine protease 23)
- DCUN1D5 (defective in cullin neddylation 1 domain containing 5)
- APOE (apolipoprotein E)
- SELENBP1 (selenium binding protein 1)
- BHMT (betaine--homocysteine S-methyltransferase)
- FAR2 (fatty acyl-CoA reductase 2)
- PAQR7 (progestin and adipoQ receptor family member 7)
- OTC (ornithine transcarbamylase)
- ALDH1L2 (aldehyde dehydrogenase 1 family member L2)
- PAH (phenylalanine hydroxylase)
- TINAGL1 (tubulointerstitial nephritis antigen like 1)
- RTN1 (reticulon 1)
- SARDH (sarcosine dehydrogenase)
- IFIT3 (interferon induced protein with tetratricopeptide repeats 3)
- CLK4 (CDC like kinase 4)
- ZNF362 (zinc finger protein 362)
- ELF3 (E74 like ETS transcription factor 3)
- CCN3 (cellular communication network factor 3)
- LZTS1 (leucine zipper tumor suppressor 1)
- ARL6IP5 (ARF like GTPase 6 interacting protein 5)
- DNAAF3 (dynein axonemal assembly factor 3)
- TERF2IP (TERF2 interacting protein)
- CPN1 (carboxypeptidase N subunit 1)
- EVA1C (eva-1 homolog C)
- DGKD (diacylglycerol kinase delta)
- ALDH1L1 (aldehyde dehydrogenase 1 family member L1)
- F8A1 (coagulation factor VIII associated 1)
- SORL1 (sortilin related receptor 1)
- ZKSCAN3 (zinc finger with KRAB and SCAN domains 3)
- TTPA (alpha tocopherol transfer protein)
- KLHL22 (kelch like family member 22)
- PTPRU (protein tyrosine phosphatase receptor type U)
- ASAH1 (N-acylsphingosine amidohydrolase 1)
- SNCA (synuclein alpha)
- ALAS1 (5'-aminolevulinate synthase 1)
- PLEKHA2 (pleckstrin homology domain containing A2)
- ENPP5 (ectonucleotide pyrophosphatase/phosphodiesterase family member 5)
- AKR1C2 (aldo-keto reductase family 1 member C2)
- MYH3 (myosin heavy chain 3)
- TMOD2 (tropomodulin 2)
- PSMB10 (proteasome 20S subunit beta 10)
- PITX2 (paired like homeodomain 2)
- UROC1 (urocanate hydratase 1)
- METRN (meteorin, glial cell differentiation regulator)
- PARP9 (poly(ADP-ribose) polymerase family member 9)
- PPL (periplakin)
- DBNL (drebrin like)
- ASB13 (ankyrin repeat and SOCS box containing 13)
- ARG2 (arginase 2)
- LRRK1 (leucine rich repeat kinase 1)
- CLU (clusterin)
- KHK (ketohexokinase)
- TLR3 (toll like receptor 3)
- ZBTB4 (zinc finger and BTB domain containing 4)
- DEPTOR (DEP domain containing MTOR interacting protein)
- TCIRG1 (T cell immune regulator 1, ATPase H+ transporting V0 subunit a3)
- HPD (4-hydroxyphenylpyruvate dioxygenase)
- TJP3 (tight junction protein 3)
- ABHD2 (abhydrolase domain containing 2, acylglycerol lipase)
- SYTL1 (synaptotagmin like 1)
- MAP2 (microtubule associated protein 2)
- DMGDH (dimethylglycine dehydrogenase)
- GSTM5 (glutathione S-transferase mu 5)
- NGFR (nerve growth factor receptor)
- ZNF611 (zinc finger protein 611)
- SLC39A11 (solute carrier family 39 member 11)
- EPN3 (epsin 3)
- ADD3 (adducin 3)
- CENATAC (centrosomal AT-AC splicing factor)
- OASL (2'-5'-oligoadenylate synthetase like)
- CMPK2 (cytidine/uridine monophosphate kinase 2)
- BBS1 (Bardet-Biedl syndrome 1)
- ULBP1 (UL16 binding protein 1)
- ABAT (4-aminobutyrate aminotransferase)
- LRP11 (LDL receptor related protein 11)
- PLD1 (phospholipase D1)
- PIGX (phosphatidylinositol glycan anchor biosynthesis class X)
- ZFHX3 (zinc finger homeobox 3)
- MIMS2 (mitochondrial inner membrane structural 2)
- TLL2 (tolloid like 2)
- EXD2 (exonuclease 3'-5' domain containing 2)
- SPIRE2 (spire type actin nucleation factor 2)
- PHLDA3 (pleckstrin homology like domain family A member 3)
- BDH2 (3-hydroxybutyrate dehydrogenase 2)
- RASGRP2 (RAS guanyl releasing protein 2)
- KITLG (KIT ligand)
- ARL4C (ARF like GTPase 4C)
- CRIP1 (cysteine rich protein 1)
- OSBPL2 (oxysterol binding protein like 2)
- AHNAK2 (AHNAK nucleoprotein 2)
- BBS2 (Bardet-Biedl syndrome 2)
- ABHD18 (abhydrolase domain containing 18)

Low expression (99):
RNF111 PLEKHH2 PREX1 GVINP1 C12orf60 PRX CCDC158 SEMG1 EGR1 ZNF697 KMT2B TMEM102 FSIP2 GJC1 TNS4 SERPINE1 DUSP4 SLC12A4 SPRY4 TSPAN3 TIAM2 RGN FOSL1 FGB FN1
ETV5 SH2B3 RELL1 MCPH1 MERTK JUNB GAS6 PIP CYP4F11 ZNF628 KDM6B HECW2 FGA HOXB4 EPHA2 APOB MLPH GJB3 PHLDA2 SLC38A2 ZNF14 ADAM19 TTLL4 GDF15 S100A14
ZBTB7A ZFP36L1 BCAR3 PRRG1 ABTB2 WSB1 NCKAP1L MAGEA12 TGFB1 TMEM39A F13A1 ZFP36 FUT1 F3 STARD4 FGG ECM1 RAB11FIP4 TMEM200A MTSS2 AMMECR1L FGF19 TNFRSF6B WNT10B TNFSF9
H3-3A FDXACB1 WNT16 USPL1 DNAH2 LDLR FOSB NRP1 MYH7B SLC20A1 TIMP1 SYTL3 PLAUR PRF1 ZRANB1 F2RL1 KCNN4 RUNDC1 IRAK2 NALCN TSPAN5 CPA4 ZNF184 FDFT1

Link: https://pubchem.ncbi.nlm.nih.gov/compound/644241
